Organism: Homo sapiens
Source: Harmonizome dataset Tahoe Therapeutics Tahoe 100M Perturbation Atlas
Set type: drug perturbation
Association: gene-drug perturbation associations by differential expression of gene following drug perturbation
Measurement: gene expression by RNA-seq

Increased expression (100):
HSPA5 WARS1 MT2A TMSB10 RPL35A GPRC5A VIM RPL23 SCD EIF1 HLA-B RPS4X RSAD2 KLF6 RPL31 MT1X IFITM1 TPT1 PARP14 IFIH1 SLC38A2 EPHA4 SQSTM1 RPS8 RPL36
TNFRSF10B ACTG1 RACK1 TOP1 FTL SOD2 CFB ST13 ISG15 MB21D2 RPL32 IFIT2 ARF1 IARS1 RPS27A NAP1L1 RPL12 RPS24 RPS29 RPS20 ID1 RGS4 COL5A2 UBE2D2 CAVIN1
IRF1 RPS5 GCNT2 USP9X RPN1 RPL4 CALU SLC7A1 PLSCR1 CD55 RPLP1 SEMA3A GARS1 HLA-C NPR2 ZC3HAV1 MT1E CCL5 BBS9 RPS13 SEMA4B RPLP0 RPL9 TJP1 BZW1
ZNFX1 KLF10 ASNS AHI1 RPS21 UBAP2L DDX5 SOX12 JMJD1C RAB1A SLC33A1 RPL19 DNTTIP1 RPS23 CUL1 WTAP RUNX1 SGMS2 ALDH1A1 SEC61A1 CCAR1 LDHA B2M KPNA1 ANKRD50

Decreased expression (100):
- ERRFI1 (ERBB receptor feedback inhibitor 1)
- POTEF (POTE ankyrin domain family member F)
- PTMA (prothymosin alpha)
- GBE1 (1,4-alpha-glucan branching enzyme 1)
- DST (dystonin)
- NFAT5 (nuclear factor of activated T cells 5)
- HSP90AA1 (heat shock protein 90 alpha family class A member 1)
- SERPINE1 (serpin family E member 1)
- PSD3 (pleckstrin and Sec7 domain containing 3)
- HSP90AB1 (heat shock protein 90 alpha family class B member 1)
- FMNL2 (formin like 2)
- MACF1 (microtubule actin crosslinking factor 1)
- BNIP3L (BCL2 interacting protein 3 like)
- PRELID2 (PRELI domain containing 2)
- DOCK11 (dedicator of cytokinesis 11)
- RPS2 (ribosomal protein S2)
- TRIO (trio Rho guanine nucleotide exchange factor)
- KMT2E (lysine methyltransferase 2E (inactive))
- CADM2 (cell adhesion molecule 2)
- CENPF (centromere protein F)
- IMMP2L (inner mitochondrial membrane peptidase subunit 2)
- KTN1 (kinectin 1)
- ZDHHC14 (zDHHC palmitoyltransferase 14)
- HSP90B1 (heat shock protein 90 beta family member 1)
- CD44 (CD44 molecule (IN blood group))
- USP34 (ubiquitin specific peptidase 34)
- UACA (uveal autoantigen with coiled-coil domains and ankyrin repeats)
- CANX (calnexin)
- CFAP299 (cilia and flagella associated protein 299)
- NPM1 (nucleophosmin 1)
- ARHGAP5 (Rho GTPase activating protein 5)
- EGR1 (early growth response 1)
- SMG1 (SMG1 nonsense mediated mRNA decay associated PI3K related kinase)
- LOXL2 (lysyl oxidase like 2)
- LRRFIP1 (LRR binding FLII interacting protein 1)
- TPM3 (tropomyosin 3)
- PDE10A (phosphodiesterase 10A)
- MKI67 (marker of proliferation Ki-67)
- AGAP1 (ArfGAP with GTPase domain, ankyrin repeat and PH domain 1)
- CAPRIN2 (caprin family member 2)
- P4HB (prolyl 4-hydroxylase subunit beta)
- XPO1 (exportin 1)
- PRKRIP1 (PRKR interacting protein 1)
- SDK1 (sidekick cell adhesion molecule 1)
- MYOF (myoferlin)
- ASAP1 (ArfGAP with SH3 domain, ankyrin repeat and PH domain 1)
- WWTR1 (WW domain containing transcription regulator 1)
- SLC4A7 (solute carrier family 4 member 7)
- APP (amyloid beta precursor protein)
- RAI1 (retinoic acid induced 1)
- CLIP2 (CAP-Gly domain containing linker protein 2)
- TXNIP (thioredoxin interacting protein)
- HNRNPA2B1 (heterogeneous nuclear ribonucleoprotein A2/B1)
- FNIP1 (folliculin interacting protein 1)
- EFNA5 (ephrin A5)
- KDM4C (lysine demethylase 4C)
- DLG1 (discs large MAGUK scaffold protein 1)
- MARK3 (microtubule affinity regulating kinase 3)
- SRGAP1 (SLIT-ROBO Rho GTPase activating protein 1)
- HSPA9 (heat shock protein family A (Hsp70) member 9)
- EIF2AK2 (eukaryotic translation initiation factor 2 alpha kinase 2)
- ATP2B4 (ATPase plasma membrane Ca2+ transporting 4)
- BCAR3 (BCAR3 adaptor protein, NSP family member)
- NUCKS1 (nuclear casein kinase and cyclin dependent kinase substrate 1)
- TOP2A (DNA topoisomerase II alpha)
- ITGB1 (integrin subunit beta 1)
- MYH9 (myosin heavy chain 9)
- KDM2A (lysine demethylase 2A)
- VMP1 (vacuole membrane protein 1)
- KCNMA1 (potassium calcium-activated channel subfamily M alpha 1)
- TGM2 (transglutaminase 2)
- TMSB4X (thymosin beta 4 X-linked)
- CDK6 (cyclin dependent kinase 6)
- FLNB (filamin B)
- ENO1 (enolase 1)
- MCL1 (MCL1 apoptosis regulator, BCL2 family member)
- FAF1 (Fas associated factor 1)
- ZCCHC7 (zinc finger CCHC-type containing 7)
- SET (SET nuclear proto-oncogene)
- PIAS2 (protein inhibitor of activated STAT 2)
- YEATS2 (YEATS domain containing 2)
- ERC1 (ELKS/RAB6-interacting/CAST family member 1)
- SMYD3 (SET and MYND domain containing 3)
- NHSL1 (NHS like 1)
- RERE (arginine-glutamic acid dipeptide repeats)
- TM4SF1 (transmembrane 4 L six family member 1)
- SERPINA3 (serpin family A member 3)
- RCOR1 (REST corepressor 1)
- ACTR2 (actin related protein 2)
- ZMYND8 (zinc finger MYND-type containing 8)
- GCLM (glutamate-cysteine ligase modifier subunit)
- GSK3B (glycogen synthase kinase 3 beta)
- STAT1 (signal transducer and activator of transcription 1)
- TANC2 (tetratricopeptide repeat, ankyrin repeat and coiled-coil containing 2)
- IGF2BP3 (insulin like growth factor 2 mRNA binding protein 3)
- YBX1 (Y-box binding protein 1)
- MGAT5 (alpha-1,6-mannosylglycoprotein 6-beta-N-acetylglucosaminyltransferase)
- BCKDHB (branched chain keto acid dehydrogenase E1 subunit beta)
- NPAS2 (neuronal PAS domain protein 2)
- MYO10 (myosin X)

Set: XRK3F2_MIA PaCa-2
XRK3F2 perturbation in MIA PaCa-2 cell line (Tahoe Therapeutics)
